Organism: Homo sapiens
Source: Enrichr library L1000 Kinase and GPCR Perturbations
Set type: genes differentially expressed after knockdown, knockout, mutation or overexpression of the named gene
Resource: https://clue.io/

Up-regulated or higher (300):
KIF26B, MYT1, ALOXE3, PLA2G2E, TP53I11, PPP2R2D, H4C8, RAP1GAP, LINC01711, MAD2L1BP, EDA, ADGB, LAMA4, GRIN2A, TAF12, TRHR, OPRK1, ZFP2, CCDC81, TAS2R7, ULK1, IFT27, DPYS, SPR, YOD1,
BRD7P3, TEF, PITPNM3, ARHGEF11, GPLD1, STYK1, SPIN2A, XIAP, MLN, USP19, MTMR10, EEF1G, COL16A1, RAPGEF2, PITX3, F2RL3, KCNQ2, PTGER3, CCDC40, NOL3, WDR5B, WNT6, ARHGEF16, PLLP, PCDHB8,
XCR1, ST3GAL4, TTC19, TAB1, FAM90A1, STAP2, PIK3R5, TRPM2, EZH1, DCAF4, ZNF212, FSTL4, RAI14, AVPR1A, TAF1, NEUROG2, CCDC82, IL10RB, PRO2964, VHL, PPIEL, POLL, DCAF13, SAMD4B, H6PD,
PCDHGA10, CTRB2, RBM22, SAR1A, TRPM1, CLTB, CFAP45, GRID2, RPS25, CACNA1F, ERCC2, NCR1, IL3RA, VILL, KRT32, TUBB4A, DUSP21, NDUFA5, INTS1, WBP2, GJD2, ACHE, GARNL3, KLHDC2, SNAP91,
APCS, SEC14L4, FCGR1A, SEMA7A, FAM120C, HOXD9, ADAMTS13, GCNT4, CSF2RA, GATB, SEC22A, PCDHB17P, MDFI, ZNF335, ACYP2, FGF16, EPB42, BICRA, KRT19P2, GRIN1, ABCF2, OR7C1, GRIK2, FDFT1, SLC6A7,
STXBP2, UBXN7, RFPL1, ANGEL1, FASTKD4, TONSL, PRAMEF12, ZNF16, VPS45, TRPC7, ZNF80, HOXD12, TMEM40, B3GALT1, SCN1B, PKD1L1-AS1, ZC3H7B, TACR1, PMCHL1, DCTD, TNK2, DECR1, H4C7, COQ8B, GP9,
NFIB, LOC389906, SMPD3, UBE3B, RPL3, P2RX7, NOL7, PSG6, DUSP7, PRDM9, PDLIM3, MC3R, NTSR1, SLC1A7, CNPPD1, IL18RAP, HLA-DOA, SBNO1, PBOV1, CLDN9, MGAT5, GCM2, CRHR1, LINC00260, MEAK7,
SMG7-AS1, ETF1, CEBPZ, RPS3, H1-5, HEBP1, HTR7, CASP10, IL12RB1, KRTAP1-3, ILKAP, GRTP1, MLNR, EPN3, CBLB, SCAND2P, LOC100093698, SYT12, NOSIP, RPL9, CELSR3, TXNIP, BRSK2, HNRNPA3P1, HSD17B7,
KYNU, APC2, POLG2, SLC12A4, PRDM12, GJA9, LGALS9, MRPL2, DGCR6L, ESR1, MUC5AC, ABCF3, MSI1, XRCC6, ZNF674, G0S2, ZNF276, TMEM186, NRL, TNP2, TRAPPC6A, GGTLC2, RIPOR2, NDE1, APBB3,
MTMR3, KCNH1, KCNJ9, DELEC1, TRIM62, PDCD11, ABCC8, CASP2, LOC220077, ELAC2, CASZ1, NECTIN3, BAHD1, RPL35A, TMEM59, SCYL3, RAP1A, HDAC11, TTLL7, MAMLD1, LARGE1, MYO7B, RNF38, FBXL18, SLC5A2,
ETV3, CEP250, SP140L, KIR2DL4, RBFA, INO80D, GAS1, PDE4C, RANGAP1, CTDP1, PRPH2, VWA7, CHRNA4, PPIE, DRD2, UPF2, OR7E47P, SLC4A10, NCKIPSD, SPACA1, ADAMTS5, GTPBP1, CHN2, KNL1, MAP1LC3B,
ALPG, NOLC1, HES1, FOS, CDKN2A-AS1, SSTR3, TAAR5, TIGD6, CYTH4, RALA, TPSG1, ARTN, UBE2D3, CHST8, PRDM11, EPB41L4A, WDR25, STK38, MMP15, FOXJ3, GPR173, ELP6, LOC100287483, BLCAP, DNAAF8

Down-regulated or lower (300):
AAGAB, AAMDC, ABCB7, ACADS, ACSBG1, ACTL7B, ADAM20, ADH1A, AGMAT, AKAP5, AOC3, AP3D1, APOF, ARMCX4, ARSB, ATF6, ATF7IP2, ATN1, ATP5ME, BCAR3, BECN1, BLZF1, BRCA1, BRD8, BRIP1,
BUB1, C2CD5, CACNB4, CADPS, CANX, CCDC106, CCHCR1, CCKBR, CCND1, CCT2, CDCA8, CDH18, CDH3, CENPE, CENPN, CEP152, CHAC1, CHD1L, CHEK1, CHKA, CHMP7, CHRNA6, CLCN5, COLEC10, COPS7B,
COQ10B, COX11, COX16, CPLX2, CPN2, CPS1-IT1, CTAGE9, CUL1, CYP2W1, DDB2, DDX41, DHFR, DHX16, DHX29, DIO2, DLD, DNAJC7, DNAJC9, DNM1, DONSON, DPY19L1P1, DSTNP2, DTL, E2F1, EED,
EFCAB6, EID1, EIF4E, EIF4G2, ELF1, ELK1, EMC1, ENOPH1, ENOSF1, ERC1, ERP44, EXOSC9, EYA3, FAM204A, FANCI, FGL1, FIBP, FKTN, GABBR2, GABRG3, GET1, GFOD3P, GOLGA2P5, GPR15, GPR37,
GPR45, GPRASP3, GRM1, GSTM1, GYS2, H2AX, H3C3, HAB1, HAUS5, HEATR3, HMGN5, HMMR, HNRNPR, HPRT1, HRH1, IARS1, IFT122, IGFBP7, IGFLR1, IL12A, IL15, INTS14, ISOC1, JAG1, JPT2,
KATNB1, KCNK7, KIF15, KIF22, KIFC1, KREMEN2, LAMA1, LAMC2, LASP1, LBR, LDAH, LGALS13, LMTK1, LTB4R, MAK, MARK1, METAP2, MIA2, MIA3, MIEF1, MLEC, MSH3, MST1L, MTUS2, MYBL2,
MYCBP2, NALF1, NISCH, NMT1, NOL12, NPAS3, NR2F6, NRF1, NRXN2, NSMAF, NUP188, NUP58, NUP62, NUP62CL, NUP85, NXPH4, OTUB2, OTUD3, OTUD7B, P2RY1, PAN2, PAPOLG, PARP1, PCDHB13, PCNX4,
PEX12, PGAP2, PHTF1, PIN1, PIN1P1, PLK4, PLOD3, PML, POFUT1, POLR1F, POT1, PPP2CB, PPP6R1, PRDM4, PREB, PRKAB2, PRM1, PRORP, PRPF19, PSEN2, PSMD12, PSME3, PSMF1, PTBP3, PTCD1,
PTGDR2, RAB4A, RFWD3, RGS13, RHO, RIC8A, RIN3, RPLP2, RRP15, RRP8, RTF1, RXYLT1, SACM1L, SCAI, SCCPDH, SEC14L1, SERPINH1, SH3BP1, SHLD2, SIGMAR1, SIRT5, SIRT6, SKIC3, SLAMF7, SLC17A2,
SLC35F2, SLC37A4, SLC6A15, SLC7A1, SLCO1C1, SMARCA2, SMARCD2, SMC1A, SMG1, SNTB2, SOCS7, SOSTDC1, SPATA2, SPECC1L, SPRYD7, SPTAN1, SPTLC1, SRSF11, STAP1, STIM1, STK25, SURF2, SUV39H1, SYT5, TAF5,
TBR1, TCF3, TEAD4, TECTA, TIMELESS, TIPARP, TIPRL, TLK2, TLR4, TMEM242, TMEM50A, TMUB2, TNIP2, TNP1, TOR3A, TOR4A, TP53AIP1, TPM1, TRAF2, TRAK2, TRAPPC10, TROAP, TRPM4, TTC21B, TXLNG,
TYW1, U2SURP, UBE3A, UBE3C, UBR7, UNC93A, USP39, VPS13A, VPS4A, VWA8, WASL, WDR6, YTHDC2, ZBTB39, ZBTB7B, ZC3H14, ZCCHC4, ZNF223, ZNF23, ZNF350, ZNF484, ZNF518A, ZNF614, ZNF813, ZSCAN12

Set: PDK1 knockdown 96h PC3
